Gene set: NVP-BHG712_A549
Species: Homo sapiens
Database: Harmonizome dataset Tahoe Therapeutics Tahoe 100M Perturbation Atlas
Description: NVP-BHG712 perturbation in A549 cell line (Tahoe Therapeutics)
Set type: drug perturbation
Association: gene-drug perturbation associations by differential expression of gene following drug perturbation
Measurement: gene expression by RNA-seq

Increased expression (100):
- MT2A (metallothionein 2A)
- TMSB10 (thymosin beta 10)
- HSP90AA1 (heat shock protein 90 alpha family class A member 1)
- RPS19 (ribosomal protein S19)
- FTL (ferritin light chain)
- PDE4D (phosphodiesterase 4D)
- KYNU (kynureninase)
- AKAP12 (A-kinase anchoring protein 12)
- STC1 (stanniocalcin 1)
- BASP1 (brain abundant membrane attached signal protein 1)
- AKR1C2 (aldo-keto reductase family 1 member C2)
- CEMIP (cell migration inducing hyaluronidase 1)
- RPL18 (ribosomal protein L18)
- RPL23 (ribosomal protein L23)
- RPS17 (ribosomal protein S17)
- SPTBN1 (spectrin beta, non-erythrocytic 1)
- GBE1 (1,4-alpha-glucan branching enzyme 1)
- TNIP1 (TNFAIP3 interacting protein 1)
- SOD2 (superoxide dismutase 2)
- RPL37A (ribosomal protein L37a)
- LDHA (lactate dehydrogenase A)
- NDRG1 (N-myc downstream regulated 1)
- LOC112694756 (uncharaterized LOC112694756)
- RPS4X (ribosomal protein S4 X-linked)
- MT1X (metallothionein 1X)
- RHCG (Rh family C glycoprotein)
- RPL19 (ribosomal protein L19)
- TOP2A (DNA topoisomerase II alpha)
- RPS3 (ribosomal protein S3)
- RPL12 (ribosomal protein L12)
- PRRC2C (proline rich coiled-coil 2C)
- TXNRD1 (thioredoxin reductase 1)
- EEF2 (eukaryotic translation elongation factor 2)
- PFN1 (profilin 1)
- CXCL8 (C-X-C motif chemokine ligand 8)
- HSP90AB1 (heat shock protein 90 alpha family class B member 1)
- GRB10 (growth factor receptor bound protein 10)
- B2M (beta-2-microglobulin)
- HSP90B1 (heat shock protein 90 beta family member 1)
- EGFR (epidermal growth factor receptor)
- ERO1A (endoplasmic reticulum oxidoreductase 1 alpha)
- HNRNPA2B1 (heterogeneous nuclear ribonucleoprotein A2/B1)
- BNIP3L (BCL2 interacting protein 3 like)
- PTPRJ (protein tyrosine phosphatase receptor type J)
- TPI1 (triosephosphate isomerase 1)
- SERPINE1 (serpin family E member 1)
- PPP1R15A (protein phosphatase 1 regulatory subunit 15A)
- MCL1 (MCL1 apoptosis regulator, BCL2 family member)
- SRRM2 (serine/arginine repetitive matrix 2)
- RPS13 (ribosomal protein S13)
- AKR1B1 (aldo-keto reductase family 1 member B)
- CANX (calnexin)
- CXCL5 (C-X-C motif chemokine ligand 5)
- PKM (pyruvate kinase M1/2)
- IGFBP3 (insulin like growth factor binding protein 3)
- STAT1 (signal transducer and activator of transcription 1)
- HNRNPH1 (heterogeneous nuclear ribonucleoprotein H1)
- RNF145 (ring finger protein 145)
- FNDC3B (fibronectin type III domain containing 3B)
- HSPA5 (heat shock protein family A (Hsp70) member 5)
- GNPDA1 (glucosamine-6-phosphate deaminase 1)
- ANKRD11 (ankyrin repeat domain 11)
- PARD3 (par-3 family cell polarity regulator)
- IGFBP1 (insulin like growth factor binding protein 1)
- PLOD2 (procollagen-lysine,2-oxoglutarate 5-dioxygenase 2)
- RPL27 (ribosomal protein L27)
- TM4SF1 (transmembrane 4 L six family member 1)
- RPL26 (ribosomal protein L26)
- PABPC1 (poly(A) binding protein cytoplasmic 1)
- DDIT4 (DNA damage inducible transcript 4)
- CYP24A1 (cytochrome P450 family 24 subfamily A member 1)
- RPL35 (ribosomal protein L35)
- TNFAIP2 (TNF alpha induced protein 2)
- RACK1 (receptor for activated C kinase 1)
- HELZ (helicase with zinc finger)
- NAMPT (nicotinamide phosphoribosyltransferase)
- HIVEP2 (HIVEP zinc finger 2)
- RPL7 (ribosomal protein L7)
- EIF4G2 (eukaryotic translation initiation factor 4 gamma 2)
- PCBP2 (poly(rC) binding protein 2)
- KDM3A (lysine demethylase 3A)
- P4HA1 (prolyl 4-hydroxylase subunit alpha 1)
- GARS1 (glycyl-tRNA synthetase 1)
- RNF213 (ring finger protein 213)
- SON (SON DNA and RNA binding protein)
- ATP2B1 (ATPase plasma membrane Ca2+ transporting 1)
- ACBD3 (acyl-CoA binding domain containing 3)
- CENPF (centromere protein F)
- MSN (moesin)
- RPS8 (ribosomal protein S8)
- DDX5 (DEAD-box helicase 5)
- CLTC (clathrin heavy chain)
- KTN1 (kinectin 1)
- CRIM1 (cysteine rich transmembrane BMP regulator 1)
- TNFAIP3 (TNF alpha induced protein 3)
- VMP1 (vacuole membrane protein 1)
- SLC2A3 (solute carrier family 2 member 3)
- MYOF (myoferlin)
- UBA2 (ubiquitin like modifier activating enzyme 2)
- SHB (SH2 domain containing adaptor protein B)

Decreased expression (100):
GAPDH PITPNC1 TPT1 THSD4 AHNAK2 CA12 AGAP1 VIM SIPA1L3 DCBLD2 DOCK5 SMYD3 UACA CCDC88A KIRREL3 SLC35F3 ANXA2 MYO1E VCL TBC1D8 LRRFIP1 SMURF2 PDE10A PRKCA S100A10
ITGA2 CD44 ROCK2 ERC1 ZBTB20 JMJD1C SRGAP1 ARHGAP5 MAML3 NRIP1 IGFBP4 RIN2 BMAL2 RPS16 EHBP1 ITGA3 RTN4 SHANK2 ZFAND6 EFNA5 ACTN4 ERC2 NPC1 PUM2 OSMR
BCL2L1 HPCAL1 MDM2 TFPI GALNT18 PNPT1 BPTF EXOC6B NCOR1 NAV2 ARHGEF28 CEP112 SSH2 DNAAF9 WWTR1 MINDY2 SEPTIN9 RPS6KA5 SPIDR ATP1B1 FER PYGL EXT1 GOLGB1 SEMA4B
TMTC2 ITGB5 AHNAK FBXO11 ATRX KLF7 NPAS2 RAP1GAP2 ANKRD27 GRAMD1A ST6GAL2 GPATCH8 ITSN2 MYO9A RAB10 EIF1 NCOA7 GSK3B RAD51B KPNB1 PSD3 MCU EGR1 ACAP2 FEZ2
